Perturbed factor: DAXX (DataSet_03_441)
Species: Homo sapiens
Database: KnockTF
Method: differential expression after knockdown or knockout of a transcription factor or cofactor; direction is not given

Most changed genes, in the source's order (500):
SNORD121B, POU5F2, C3, SLC37A1, NUP210, PDK3, TNXB, PINK1, SNORD35B, CFAP263, LGR6, PPARGC1B, SORCS2, COL4A6, ALDOC, PGAP1, MIR222, EPHB3, PTPN22, IL1B, TNS1, SPOCK3, ALDH3A1, PPL, CA9,
SNORD15B, SCN9A, KDR, CXCL1, SNORA44, NHS, TNFRSF10C, ZNF177, CSF3, ZNF287, PDZK1IP1, SOX5, NEBL, CXCL3, STON1, MIR3658, FGF13, KYNU, PTPN6, SAA2, NBEAL1, PLEKHH2, CYP2S1, MFNG, ALPP,
COXFA4L3, SAA1, FUT5, SPNS3, LRRN1, MIR658, ADAMTS7, IQSEC1, HPGD, CXCL2, F13A1, FAM50B, TNS4, CELF2, MAMDC4, BMPR1B, SERPINA1, MIR1233-1, SRRM3, PRDM6, AGAP2, CTSA, MMP16, ELMOD1, TMC8,
THBS2, DMD, ARHGAP44, FKBP10, GNB3, MIR1233-2, ATP8A1, ATL1, TM4SF19, SNORD59A, ZNF546, TSSK3, TNFRSF13B, SALL2, CDC42BPG, PRKCH, CSPP1, GPR68, DNAJC9, HLA-A, SCNN1A, MAGED4B, BMI1, IGFBP5, ZNF516,
ENG, SNORD88B, SNED1, BANK1, CCL2, SYT1, SERPINA3, MMP1, GK, NDUFA2, SNORD12B, THY1, MVK, SSX1, SYNGR3, PAGE5, GPR84, CSF2, SNORD18A, SPANXD, SLAMF7, STYK1, CHRM3, MIR621, SNORD18C,
HOXB4, WNK4, DTX4, ELF3, ZNF813, BDKRB1, SH2D5, STMN3, MYH3, CLDN1, PCDHGA3, SNORD86, SPNS2, TP73, RPLP0P2, IL32, MYO7B, HES2, PDE11A, GJA9, PCDH17, MATR3, VWDE, GLDC, ZNF583,
ITGA10, CHDH, GPR161, ESM1, CRABP1, OLFML2B, EEPD1, SYNGAP1, MIR632, MUC1, GLI2, CRIP2, PDZD2, HR, ZNF568, CTRL, PCDH1, POU3F2, ZNF430, GPR141, PCDHGA11, CTSS, NEDD8, EGLN3, MIR555,
WNT5A, MCOLN3, MRPS16, NEDD4L, SPPL2A, BDKRB2, MRPS6, SULF2, NEAT1, PMPCA, AHCTF1, ICAM1, TMEM221, TBX1, RPRD1A, SACK1A, ICOSLG, MIR98, N4BP2L1, SNORA9, WNT10B, PCDHGA9, MIR630, RNU11, EIF3C,
TJP3, TGM1, TNFAIP3, MACROD2, TLE2, MRPL13, PPP2R5E, MAGEA12, NGFR, BACH2, MRPL49, MX2, C1S, KLF8, DDIT4L, ROBO2, ZNF547, THAP9, GCKR, SNORA56, SNORA54, MIR33B, RAN, BEST3, TCEAL4,
ARHGEF4, ARHGEF19, ALB, CLDN3, SNORD36B, AKAP19, ARC, SNORD19B, CST7, MRPL19, PDK4, BACC1, MYO15B, LAIR2, FZD10, IMPACT, AK5, FCGR2A, SCML2, SNORD84, EDA, SNORA81, NPHP4, RPL13AP20, PON2,
RAD54L2, C1orf226, MRPL20, CYP2R1, HOXB6, PSPN, COL6A3, SNORD37, RAB17, DDO, SNORA20, MIR138-1, ESF1, OXTR, KBTBD8, PSTPIP2, RAF1, RP1, GALNT1, EEF1A2, RGPD8, IL6, NF1, SNORA33, NEK3,
KIF15, PADI4, MIR1180, RTN1, ZNF41, MYL6B, RHBDL2, SIGLEC15, PDZD7, PALM, SYNC, EFHD1, JPH1, TGIF2LX, SNORA27, SUMO3, AP3M1, ARCN1, CLU, NPY1R, CCL24, RAP1GAP2, ZNF611, INHBB, MBD5,
GDF15, KIF6, SNORA74A, AQP1, POLR3C, TRIL, MYO1F, CALHM3, HNRNPA1L2, MIR7-1, HOXB8, CCDC136, CXCL11, SLCO1B3, PCDHGB4, TXK, SNORD87, SNORD43, ZNF708, STOX2, SPEG, EHF, CNTF, SIPA1L2, KRT79,
TMEM144, NRIP1, TYRO3P, HMBS, SNORD16, MPZL3, SRGAP3, ABHD14A-ACY1, SNORD38A, KCNF1, SNORD10, SNORA1, CABYR, CDC42EP5, MIR3153, MIRLET7I, MIRLET7B, RPA4, LHX9, DOCK11, FBXO16, DIRAS1, AKAP7, GGN, VDAC2,
ZNF92, ZNF283, CXCR6, TMT1B, ICAM2, MAP2, C9orf78, GPRC5C, CNTN2, LRRC24, ASPRV1, WDFY3, SLC14A1, FAM135A, TERT, SOX2, EBI3, GPX7, HSPB6, FAM184A, COL9A3, MEF2C, ITGBL1, GOLGA8A, HAS2-AS1,
RPN2, PTK2B, NOX5, MYB, ENPP1, SAE1, PSMD1, ABCC6P1, SNORD124, ABCA7, ARPP21, NRG2, PKDCC, CACNB4, QPRT, ANKAR, CACNG6, RAB30, C1QTNF5, WFDC2, CYP26B1, BIRC3, MFAP3L, KISS1, F2RL3,
CSGALNACT1, PTGS2, CGN, EGR3, SNORD1A, GRTP1, ACTN2, CCDC125, SPN, SERPINA5, ITGB3BP, SHROOM2, CHRFAM7A, RBM47, PCDHGB7, DGKH, RTN4R, SRCIN1, SH2D2A, ALDH1L1, CEBPD, MAP3K8, INTU, NLRP10, SH3YL1,
ZMYND12, BCL2L1, TRIM63, PCDHB9, MEIS3, ENPP4, GALNT9, NFATC2, MTSS1, TTC9, ATG2A, NEURL1B, SLFN13, ID3, B3GNT7, EPB41L1, ST3GAL4, NAP1L3, PDE1C, FPGT-TNNI3K, LRRC37A3, MCM3AP, CD96, FLRT3, DHRS3,
PLA2G4C, COL21A1, ANK2, SNORD88C, MYH10, KLHL35, ADAMTS9, KREMEN2, LSM10, SNORA71C, LAMC2, DFFA, GREB1L, MAGEA11, TBC1D19, RPRML, FPR1, LTB, FOXS1, ZNF506, S100A2, CEACAM1, ZNF43, FOXO3B, MIR1915,
DTNA, CPLX1, ITGB4, TMEM117, FAAH, AMPH, GCOM1, CHKB-CPT1B, CDHR3, AKR1C1, GRAMD1C, TSPAN33, DGCR5, ZP3, USP18, NUPR1, INE1, ZNF702P, SYTL1, SEL1L3, SCARNA10, SNORD62A, SNORD71, MPZL2, RASD1
